Organism: Homo sapiens
Source: Harmonizome dataset LINCS L1000 CMAP CRISPR Knockout Consensus Signatures
Set type: gene perturbation
Association: gene-gene associations by differential expression of gene A following perturbation of gene B
Measurement: gene expression by L1000 assay

Increased expression (250):
RGCC IFIT1 XIC S100A8 GABRP ANXA1 TNFSF10 CXCL8 IFI44L TNFAIP3 IFI44 IFITM1 MX1 ABLIM1 PDE4B IFIT3 LGALS13 KRT13 PRKCA OAS2 S100A9 GBP2 LAMP3 MYO1C SPRR3
PI3 ISG15 IKBKE S100A10 GRAMD2B CHP1 OXTR RGS10 GNAS IFI27 ARHGEF3 PLAUR MARCKS KRT15 CX3CL1 TRIM22 GNA13 FXYD5 IFI16 IFIH1 TREM1 HSPA1A EFEMP1 DKK1 HERC6
RIPK2 XPO7 CD59 NT5E LMO2 ETHE1 SLC22A4 RTP4 REEP5 ANXA3 BCL2A1 PITX3 CTSB BID CCL20 TGM2 ISG20 FXYD3 STAT1 RSAD2 MMP12 MAL UBE2L6 PLSCR1 ABCG2
MVP GYPC SP100 GRB7 CDKN1A MYOF SLC2A5 TARBP1 DAXX PEA15 IL1RN LY96 ASAP1 TFRC MBD2 LASP1 SLC6A14 ATF3 SLC4A4 CAST ZYX DRAM1 FOSL2 GPRC5A PSMB8
RNASET2 YPEL5 TM4SF1 RBMS1 NEU1 FTH1 GBP1 AK4 MUC16 RIGI FCGBP ANXA2P2 SGK1 LAMC2 PLAT PGAP3 GSDME DEPP1 MAFF FABP7 ACTA2 EGR2 ALOX5AP PHF11 MYBPC1
IFITM3 XAF1 GM2A OAS1 SAMD9 TACSTD2 CYP4B1 C3 RARRES1 PHLDA1 PEG3 RELB OPTN BAMBI EPAS1 MT2A CYP1A1 CLDN10 NUPR1 TMEM140 HSPH1 DRC9 SLPI KRT7 SIK1
LINC00623 SLC7A11 PODXL TAL1 SLC2A3 MSLN DOK5 SET ARPC1B POU4F1 LAMA3 MMP7 MET IL1B ELF1 B4GALT5 JAK1 GDI2 BCAT1 NES S100P CD83 SRPX2 RSL1D1 SERPINB1
BBOX1 CXCL1 PMAIP1 ROBO1 PRKCH GIMAP4 CSTB PDE8B TMEM100 KCNJ16 CCL4 GASK1B NMD3 TIMM22 RIN2 STON1 TAPBP TRAF3IP2 LRRN3 PROM1 NEDD9 KCNN4 GPM6A DNAJA1 MAB21L2
AREG EXOC5 SELL ARID4A B3GNT2 PRAME RAI14 LTF PADI2 AQP4 RGS4 FGF9 LAMB3 IER5 MXRA7 CDK14 NUDT21 ASXL2 KLK10 TRPS1 CDH2 ALDH3B1 CARMIL1 SP110 P4HA2
TRIM29 MPO INPP4B ZFP36L2 TRIP6 PRNP CYFIP1 APOL1 TAP1 SNCAIP AKAP12 PTHLH CNTN1 MICB ADGRE1 BHLHE41 NRCAM NINJ1 VSIG4 C5AR1 SLC2A1 UFC1 TGFBR2 LXN HSPD1

Decreased expression (249):
MAP7, TPSAB1, CXCL14, JCHAIN, DEGS1, IKZF1, CCL19, RPS4Y1, IPO13, KDM5D, NVL, FASN, SELENOP, TFF3, SCGB1D2, TSPAN13, AZGP1, CNPY3, COL6A2, RCAN2, ZBTB20, LORICRIN, FRZB, GUSBP3, DCLK1,
KRT2, DNAJA3, AGR2, FGFR1, SEPTIN10, FBXW12, SKIC2, ELN, PRR11, HAUS2, ATP8B1, FBLN2, PCP4, MBL2, HOMER2, ZNF721, CLEC3B, PRKCZ, CILP, GNAO1, ERBB3, CXCL12, CLU, TMEM63A, HELLS,
LDOC1, SLC29A1, SC5D, ZNF160, ENPP2, CST3, SSBP2, AKR7A3, TMSB15A, ESR1, AKR1C1, GPX3, NUP210, EIF1AY, SFN, BCAT2, NPY1R, ARHGAP29, LCE2B, ACSL1, RAPSN, COL4A5, PLXNC1, APOD, MZB1,
PMP22, ABCA2, LAMP5, ABHD17A, DSC1, DSG1, BPHL, DDX39A, ACADVL, ITGA7, ATG4B, TM7SF2, LPAR1, DCXR, TECR, NPIPB3, TXLNA, CTSV, MFAP4, SHMT1, LTBP4, PPP1R1A, ANKRD10, LGR4, AKT1,
ADCY1, TARDBP, CPB1, PTP4A3, CYFIP2, ADH1B, CASP2, CALML5, FST, PLA2G2A, FCER1A, INTS1, CPS1, RPS6KA5, GNA11, EML3, AKAP8, TOX3, FGL1, IMPA2, TGFBR3, HLA-DPA1, SLURP1, NINJ2, CLGN,
CIDEA, DPT, SDF4, CRLF1, HMGB3, TMT1A, MXRA8, NAPA, FAAH, CHRDL1, CCL21, GLS, REEP1, FBLN1, CLDN3, SERPINE2, P4HB, RNASE1, APLP2, PRRC2A, GPS1, CPVL, PHTF2, HNRNPL, PLN,
INPP5A, KCNE4, CCZ1B, KANK2, GNG12, ZNF611, NANOG, RAB40B, MCOLN1, ATP2A3, CTBP2, SMTN, DIP2A, PON3, CNNM3, DHDDS, GLB1L2, ZZEF1, HLA-DQB2, CENPT, TERF1, PTGDS, CIT, GREM1, ENPP1,
CHMP6, CGA, SPINK1, MRPL12, CDSN, CPE, LSR, TUBA3D, FGL2, SCGN, SLC38A2, POLR1B, TBC1D9, ARHGAP4, RTN1, PDGFRL, UGT2B15, NOTCH2NLA, FANCL, SLC26A2, ATP8A1, NPY, RBM26, TNC, RUFY3,
LUC7L3, CPM, DCAF15, INSM1, DVL1, NSUN5P1, ACAT1, PDLIM3, SPINK2, POLE, PYGB, KIAA0930, COL4A3, DNAJC12, DNASE1L2, CHGA, VARS1, HPN, KIF5B, ZNF589, SPOCK1, ENPP4, THY1, HGS, HOXA10,
ITPR3, CENPU, FBXO2, PNKP, DNAJB14, HOXB6, HMGN5, GAL, THOC6, REV1, U2AF2, CXCL9, PRKACB, STK26, EDRF1, CLK2, COMP, IPO9, KLF13, TCF4, PCDH9, STRN3, GRB14, SPEN

Set: APOC2
apolipoprotein C-II. This gene encodes a lipid-binding protein belonging to the apolipoprotein gene family. The protein is secreted in plasma where it is a component of very low density lipoprotein. This protein activates the enzyme lipoprotein lipase, which hydrolyzes triglycerides and thus provides free fatty acids for cells. Mutations in this gene cause hyperlipoproteinemia type IB, characterized by hypertriglyceridemia, xanthomas, and increased risk of pancreatitis and early atherosclerosis. This gene is present in a cluster with other related apolipoprotein genes on chromosome 19. Naturally occurring read-through transcription exists between this gene and the neighboring upstream apolipoprotein C-IV (APOC4) gene. [provided by RefSeq, Mar 2011] (NCBI Entrez Gene Database, 344)
Link: https://ncbi.nlm.nih.gov/gene/344
